# LRRK2 mutant human GSE33298 sample 2039

Organism: Homo sapiens
Source: Enrichr library Gene Perturbations from GEO
Set type: genes differentially expressed after knockdown, knockout, mutation or overexpression of the named gene
Resource: http://www.ncbi.nlm.nih.gov/geo/

Up-regulated or higher (309):
ABCA8, ABCB4, ABTB2, ACTA1, ACTR3B, ADGRL4, ADRA2C, AGTR1, AK4, AKR1C3, ALDH1A1, ALDH1A3, ALDH5A1, ANKRD1, ANKRD6, AQP1, ARHGEF28, B3GNT2, B4GALT6, BCHE, BCL7A, BDNF, BEAN1, BHMT2, BST1,
BST2, C1D, CARD8, CCN2, CCN5, CCND1, CCND2, CCPG1, CD9, CDC50B, CDH10, CDH19, CELF2, CERK, CES1, CFD, CHAC1, CHCHD2, CHGA, CHKB-CPT1B, CHRDL1, CLDN4, CNN1, COBL, COBLL1,
COL9A3, COLGALT2, COMP, COX7A1, CPZ, CSF2RB, CSTA, CTPS1, CXCL6, CYB5R2, CYP26A1, DCLK1, DHRS2, DHRS3, DNASE1L3, DOK5, DSP, DTX2, DUSP4, EBF2, EDN1, EDNRB, EFEMP1, EXPH5, FABP3,
FAM106A, FAM13B, FAM3C, FBN2, FGF13, FGL2, FLRT2, FOLR3, FOSL1, FSTL3, GAA, GABRP, GADD45B, GALNT12, GALNT3, GALNT7, GARRE1, GAS6, GCH1, GDAP2, GDPD5, GPM6B, GPR4, GRB14, GREM2,
GRIK2, GSS, GSTT1, GTF2H2B, H1-2, H2AC18, H2AC6, H2BC10, H2BC12L, H2BC4, H2BC6, H2BC7, HAGH, HMBOX1, HPCAL1, HSD17B11, HSPB7, HTR1F, HTR2A, ID1, ID3, IFI30, IGF1, IGF2BP3, IGFBP4,
IL11, IL33, IRF6, IRS2, ISG20, JCAD, KCNB1, KCND2, KCNJ8, KCNK1, KDM7A, KDR, KLF10, KLF11, KLHL2, KLHL27, LAMA5, LDAF1, LDLRAP1, LEP, LIMS2, LINC01260, LOC100505584, LOC389906, LPL,
LRIG1, LRP8, LRRC2, LRRC32, LSAMP, LY75, MAFF, MAN1C1, MANEA, MAP2K1, MBOAT2, MFF, MFSD6, MGLL, MOAP1, MREG, MT1E, MT1F, MT1H, MT1HL1, MT1M, MT1X, MT2A, MYH2, NAP1L2,
NAV3, NEAT1, NEFL, NEFM, NINJ2, NLGN4X, NLGN4Y, NOX4, NPTX1, NR1D2, NR3C2, NR4A2, NT5DC3, NTM, NTS, OPCML, OSR2, OSTM1, P2RX5, PAK6, PARP8, PCDHA1, PCOLCE2, PCSK1, PDC,
PDE1C, PDGFA, PDGFRL, PFKP, PGCKA1, PGGHG, PGM1, PHKA1, PHLDA2, PITRM1, PLA2G4A, PLA2R1, PLCB4, PLPP2, PMEPA1, PNMA8A, POMZP3, PPIC, PPP2R3B, PRPH2, PSG1, PSG2, PTER, PTGES, PTGIS,
PTGS1, PTPRC, PTPRZ1, PVALB, QPCT, RAB15, RAB17, RAB23, RAB25, RASA4, RASA4B, RASA4CP, RASSF2, RBPMS, RETREG1, RGS16, RGS19, RGS7, RIMS1, RNF144A, RPH3AL, RWDD2B, SCN9A, SCRG1, SERPINB2,
SERPINB8, SERPINI1, SFRP1, SFRP4, SGCA, SGCG, SGPP1, SHISAL1, SLC35F5, SLIT2, SLIT3, SMAD9, SMN2, SOHLH2, SORBS1, SOWAHC, SOX17, SPAG1, SPINT2, SPON1, SPRY1, SPRY4, ST20, STC1, STC2,
STRN3, STXBP1, SVEP1, SYBU, SYNGR2, SYT1, TAGLN, TCF21, TEDAR, TFPI2, THBS2, TM4SF20, TM4SF4, TMEM45A, TNXA, TRIB3, TSPAN12, UCHL1, ULBP2, UNC119, VAMP8, VEGFA, VIL1, VLDLR, WDR41,
WFS1, WNT16, WNT2, ZBTB38, ZNF185, ZNF239, ZNF37BP, ZNF493, ZP3

Down-regulated or lower (291):
PYCARD, RBM47, C1orf54, PDLIM3, BTG2, MCMBP, SALL2, NEDD4, ANKRD7, SERPINB7, ATP6V1G2, HLA-DRB5, MAFB, PDE1A, VCAM1, MNS1, LACTB2, ATP10D, SOS1, FUT8, MX1, PTPN20, CFHR1, GBP2, NDP,
HOXD11, BEX4, FGD6, MUC4, SNCAIP, ZEB2, FOXM1, DHCR7, AEBP1, MATN2, TK1, MYRIP, PTGFR, PLK2, CD14, BTF3P13, STEAP3, SCD, GCNT1, TP53I3, GSTA4, RNF128, TMSB15B, ACAT2, CXCL2,
THNSL2, DLEU1, HS3ST3A1, ZNF208, MEIS2, RHOB, ORM1, ZIC1, SALL1, PSMB8, MSMO1, MTUS2, CLC, DLK1, TRIL, NETO2, MEST, ANO1, FABP5, RNF32, COL4A5, SULT4A1, TENT5A, ARHGDIB, GSTM5,
TPD52L1, NCAPD2, CLEC2B, GPX7, OXTR, KBTBD11, LOC730101, SQLE, EVI2A, PPIEL, LDB2, DLEU2, FLI1, EFNB2, TESC, PALLD, CNTNAP2, HOMER2, GSR, ZNF492, SYT11, ZNF74, IL6, GIPC2, POPDC3,
ST3GAL5, ARHGAP15, ERAP2, PLPPR4, CDH11, RASGRP1, DNALI1, HSPB3, CORO2B, CRIP1, CADM1, LRRN3, PAX6, FZD2, EIF3CL, CCL2, ANP32E, KYAT3, SIGIRR, PIMREG, CFH, PSG4, MAGED4B, TNC, GRAMD1C,
TBX3, PRKAR2B, LXN, PDGFC, LHX2, ABLIM1, ATP6V0E2, CTF1, HLA-DRB1, PDLIM1, HPSE, RTP4, RUNX3, TIMM10, TRIM14, HOXC10, ARHGAP22, CEP70, SYNPO2L, NNAT, DEPP1, PTX3, HCFC1R1, VWA5A, NDNF,
HLA-DPB1, SCN1B, ENPP1, RPGRIP1L, GUCY1B1, WNT5A, PLAC8, NXN, FLRT3, ZNF257, ROR2, CAND2, TCIM, GRP, TRPV2, SELENOP, NDN, HAS2, PLA2G4C, KRT18, STK26, TMSB15A, FOXF1, TBC1D2, EMCN,
PENK, SCG5, GBP1, SETBP1, CASP1, APOBEC3B, RAD51C, COLEC12, TNFRSF11A, LDHC, LSS, COL21A1, DHCR24, IFI16, ORM2, SOX11, SLC24A3, CXCL1, PSMB9, TMEM100, RIGI, RAB33B, MOK, ITGA8, GEM,
RELN, SLC38A6, F2R, SDHA, NMRK1, ADI1, PLAAT4, CPNE1, DNAJC22, AMPH, LPAR6, IFIT1, IRAK3, MGP, BZW2, CYB5B, C21orf91, POSTN, EFHD1, TRPS1, SHROOM2, NRN1, GLI3, ST6GALNAC5, FBXL14,
ME3, DKK1, LIPA, SELENBP1, STXBP6, SORBS3, RUBCNL, RAMP1, KLKB1, ATP7A, TGFBR3, TMEM35A, IL1RAP, TJP2, EIF1AY, SYNPO, GSTT2, CACNA1A, CRYBG1, BNC1, JCHAIN, DUSP10, COL7A1, TRHDE, OLR1,
INSIG1, SLC16A5, HMGCR, PRSS23, PTN, IL7R, TOX, ECH1, NR2F2, MLPH, ACP6, ASPN, RCAN2, S100A3, BEX1, FAM149A, CBR3, HOXD10, BACE2, NQO1, NES, CSPG4, LMCD1, CHST15, SCRN3,
DMD, PCDH8, EPHA4, IL7, PMAIP1, MMP3, TPM2, ZNF22, MFHAS1, PSG7, TWIST1, FHL1, GARS1, PAQR5, MAB21L1, TMEM97

Study: GSE33298
